Organism: Homo sapiens
Source: Harmonizome dataset LINCS L1000 CMAP Signatures of Differentially Expressed Genes for Small Molecules
Set type: small molecule perturbation
Association: gene-small molecule associations by differential expression of gene following small molecule perturbation
Measurement: gene expression by L1000 assay

Increased expression (105):
- RCAN1 (regulator of calcineurin 1)
- DHRS2 (dehydrogenase/reductase 2)
- BNIP3L (BCL2 interacting protein 3 like)
- LPIN1 (lipin 1)
- PEG10 (paternally expressed 10)
- TUFT1 (tuftelin 1)
- PBXIP1 (PBX homeobox interacting protein 1)
- WFS1 (wolframin ER transmembrane glycoprotein)
- HSPA1A (heat shock protein family A (Hsp70) member 1A)
- INHBA (inhibin subunit beta A)
- LDHB (lactate dehydrogenase B)
- FOXO4 (forkhead box O4)
- FABP1 (fatty acid binding protein 1)
- TXNIP (thioredoxin interacting protein)
- RGS16 (regulator of G protein signaling 16)
- NR4A2 (nuclear receptor subfamily 4 group A member 2)
- HMOX1 (heme oxygenase 1)
- ATP6V1D (ATPase H+ transporting V1 subunit D)
- RIDA (reactive intermediate imine deaminase A)
- COLEC12 (collectin subfamily member 12)
- PDE6D (phosphodiesterase 6D)
- LPXN (leupaxin)
- LGALS4 (galectin 4)
- CITED2 (Cbp/p300 interacting transactivator with ED-rich tail 2)
- ANOS1 (anosmin 1)
- GLRX (glutaredoxin)
- STXBP1 (syntaxin binding protein 1)
- TIPARP (TCDD inducible poly(ADP-ribose) polymerase)
- FBLN5 (fibulin 5)
- COTL1 (coactosin like F-actin binding protein 1)
- CD55 (CD55 molecule (Cromer blood group))
- HPCAL1 (hippocalcin like 1)
- RAB29 (RAB29, member RAS oncogene family)
- HECA (HECA ribonucleoprotein granule regulator)
- ITGB2 (integrin subunit beta 2)
- SDC4 (syndecan 4)
- ALDOC (aldolase, fructose-bisphosphate C)
- CD9 (CD9 molecule)
- SRGN (serglycin)
- FAM171A1 (family with sequence similarity 171 member A1)
- PLA2G15 (phospholipase A2 group XV)
- ALDOB (aldolase, fructose-bisphosphate B)
- PTGDS (prostaglandin D2 synthase)
- MARCHF3 (membrane associated ring-CH-type finger 3)
- PCK1 (phosphoenolpyruvate carboxykinase 1)
- OPN3 (opsin 3)
- NLRP2 (NLR family pyrin domain containing 2)
- SPINK2 (serine peptidase inhibitor Kazal type 2)
- MLF1 (myeloid leukemia factor 1)
- TUBB2A (tubulin beta 2A class IIa)
- FAM117A (family with sequence similarity 117 member A)
- CALM1 (calmodulin 1)
- SERPINI1 (serpin family I member 1)
- SLC1A1 (solute carrier family 1 member 1)
- NPC1 (NPC intracellular cholesterol transporter 1)
- PRSS3 (serine protease 3)
- SERPINE2 (serpin family E member 2)
- CTSA (cathepsin A)
- IDI1 (isopentenyl-diphosphate delta isomerase 1)
- SRPX (sushi repeat containing protein X-linked)
- CORO1A (coronin 1A)
- TKTL1 (transketolase like 1)
- MALL (mal, T cell differentiation protein like)
- VIM (vimentin)
- ITM2C (integral membrane protein 2C)
- ZNF331 (zinc finger protein 331)
- FCGBP (Fc gamma binding protein)
- RPS6KA2 (ribosomal protein S6 kinase A2)
- PCSK5 (proprotein convertase subtilisin/kexin type 5)
- VCL (vinculin)
- FDFT1 (farnesyl-diphosphate farnesyltransferase 1)
- NT5E (5'-nucleotidase ecto)
- EPAS1 (endothelial PAS domain protein 1)
- CAP1 (cyclase associated actin cytoskeleton regulatory protein 1)
- PRUNE2 (prune homolog 2 with BCH domain)
- IGFBP5 (insulin like growth factor binding protein 5)
- PNMA2 (PNMA family member 2)
- MOSPD1 (motile sperm domain containing 1)
- PAIP2B (poly(A) binding protein interacting protein 2B)
- CEACAM7 (CEA cell adhesion molecule 7)
- INSIG1 (insulin induced gene 1)
- MAP1LC3B (microtubule associated protein 1 light chain 3 beta)
- CMAHP (cytidine monophospho-N-acetylneuraminic acid hydroxylase, pseudogene)
- SLC2A3 (solute carrier family 2 member 3)
- RGS2 (regulator of G protein signaling 2)
- SEPTIN6 (septin 6)
- AGT (angiotensinogen)
- CYFIP2 (cytoplasmic FMR1 interacting protein 2)
- TAX1BP1 (Tax1 binding protein 1)
- RAP1GAP (RAP1 GTPase activating protein)
- GSDMB (gasdermin B)
- ITM2A (integral membrane protein 2A)
- CDKN1C (cyclin dependent kinase inhibitor 1C)
- QSOX1 (quiescin sulfhydryl oxidase 1)
- DLK1 (delta like non-canonical Notch ligand 1)
- NOSIP (nitric oxide synthase interacting protein)
- 1060P11.3
- VAMP1 (vesicle associated membrane protein 1)
- ACOT7 (acyl-CoA thioesterase 7)
- KCNMA1 (potassium calcium-activated channel subfamily M alpha 1)
- CEACAM5 (CEA cell adhesion molecule 5)
- SAT1 (spermidine/spermine N1-acetyltransferase 1)
- COL1A2 (collagen type I alpha 2 chain)
- PIK3CD (phosphatidylinositol-4,5-bisphosphate 3-kinase catalytic subunit delta)
- MVP (major vault protein)

Decreased expression (105):
- TSKU (tsukushi, small leucine rich proteoglycan)
- NUP62 (nucleoporin 62)
- KRT15 (keratin 15)
- ANXA3 (annexin A3)
- PRR7 (proline rich 7, synaptic)
- AKR1C1 (aldo-keto reductase family 1 member C1)
- CAMKK2 (calcium/calmodulin dependent protein kinase kinase 2)
- MLPH (melanophilin)
- SLC39A6 (solute carrier family 39 member 6)
- GTSE1 (G2 and S-phase expressed 1)
- CDKN1B (cyclin dependent kinase inhibitor 1B)
- IRX5 (iroquois homeobox 5)
- AZGP1 (alpha-2-glycoprotein 1, zinc-binding)
- KYNU (kynureninase)
- NRIP1 (nuclear receptor interacting protein 1)
- NPY1R (neuropeptide Y receptor Y1)
- CA12 (carbonic anhydrase 12)
- TBC1D9 (TBC1 domain family member 9)
- CYC1 (cytochrome c1)
- USP7 (ubiquitin specific peptidase 7)
- GPX2 (glutathione peroxidase 2)
- KPNB1 (karyopherin subunit beta 1)
- XBP1 (X-box binding protein 1)
- UBE2E1 (ubiquitin conjugating enzyme E2 E1)
- SPRY2 (sprouty RTK signaling antagonist 2)
- NKX3-1 (NK3 homeobox 1)
- ALDH1A3 (aldehyde dehydrogenase 1 family member A3)
- RCN1 (reticulocalbin 1)
- KRT5 (keratin 5)
- KRT19 (keratin 19)
- GPM6B (glycoprotein M6B)
- TCERG1 (transcription elongation regulator 1)
- IGF1R (insulin like growth factor 1 receptor)
- GABRP (gamma-aminobutyric acid type A receptor subunit pi)
- DCTD (dCMP deaminase)
- CKAP4 (cytoskeleton associated protein 4)
- TRIM29 (tripartite motif containing 29)
- KEAP1 (kelch like ECH associated protein 1)
- NME4 (NME/NM23 nucleoside diphosphate kinase 4)
- GABPB1 (GA binding protein transcription factor subunit beta 1)
- KRT6B (keratin 6B)
- ALDH3A1 (aldehyde dehydrogenase 3 family member A1)
- WEE1 (WEE1 G2 checkpoint kinase)
- KRT17 (keratin 17)
- DKK1 (dickkopf Wnt signaling pathway inhibitor 1)
- IRAK1 (interleukin 1 receptor associated kinase 1)
- KRT14 (keratin 14)
- PARP2 (poly(ADP-ribose) polymerase 2)
- PDGFA (platelet derived growth factor subunit A)
- ECPAS (Ecm29 proteasome adaptor and scaffold)
- TBX2 (T-box transcription factor 2)
- GATA3 (GATA binding protein 3)
- SERPINA1 (serpin family A member 1)
- PLXNB2 (plexin B2)
- ADNP (activity dependent neuroprotector homeobox)
- SPON2 (spondin 2)
- IRS1 (insulin receptor substrate 1)
- AK4 (adenylate kinase 4)
- MARCKS (myristoylated alanine rich protein kinase C substrate)
- TRIP6 (thyroid hormone receptor interactor 6)
- ESR1 (estrogen receptor 1)
- NBN (nibrin)
- JADE2 (jade family PHD finger 2)
- USP1 (ubiquitin specific peptidase 1)
- PLK1 (polo like kinase 1)
- SUV39H1 (SUV39H1 histone lysine methyltransferase)
- C6orf62 (chromosome 6 open reading frame 62)
- RAD23B (RAD23 nucleotide excision repair protein B)
- MRPS2 (mitochondrial ribosomal protein S2)
- MYO5C (myosin VC)
- NR2F6 (nuclear receptor subfamily 2 group F member 6)
- MRPS12 (mitochondrial ribosomal protein S12)
- TRIB3 (tribbles pseudokinase 3)
- EIF5A (eukaryotic translation initiation factor 5A)
- NSMAF (neutral sphingomyelinase activation associated factor)
- MYC (MYC proto-oncogene, bHLH transcription factor)
- RPL10 (ribosomal protein L10)
- TLCD3A (TLC domain containing 3A)
- CYP1B1 (cytochrome P450 family 1 subfamily B member 1)
- FHL2 (four and a half LIM domains 2)
- ATF5 (activating transcription factor 5)
- GTPBP8 (GTP binding protein 8)
- MSMB (microseminoprotein beta)
- MECOM (MDS1 and EVI1 complex locus)
- MREG (melanoregulin)
- ZMYND8 (zinc finger MYND-type containing 8)
- ATF1 (activating transcription factor 1)
- CYB561 (cytochrome b561)
- FOXM1 (forkhead box M1)
- EPCAM (epithelial cell adhesion molecule)
- FXYD3 (FXYD domain containing ion transport regulator 3)
- UBE2E3 (ubiquitin conjugating enzyme E2 E3)
- USP22 (ubiquitin specific peptidase 22)
- CCND1 (cyclin D1)
- DST (dystonin)
- AKR1C2 (aldo-keto reductase family 1 member C2)
- SPDEF (SAM pointed domain containing ETS transcription factor)
- LCMT2 (leucine carboxyl methyltransferase 2)
- DKC1 (dyskerin pseudouridine synthase 1)
- C2CD5 (C2 calcium dependent domain containing 5)
- MRPS30 (mitochondrial ribosomal protein S30)
- SORD (sorbitol dehydrogenase)
- EXOSC4 (exosome component 4)
- GAS2 (growth arrest specific 2)
- TPBG (trophoblast glycoprotein)

Gene list: BRD-K64606589_-666_MCF7_6.0_h_10.0_um
